3d TLB
Rattus norvegicus, Enrichr library TG GATES 2020

Set type: genes differentially expressed in rat or human cells and tissues after a compound
Resource: https://toxico.nibiohn.go.jp/english/

Genes (56):
- Elovl6 (ELOVL fatty acid elongase 6)
- Aldh1a7 (aldehyde dehydrogenase family 1, subfamily A7)
- Rab30 (RAB30, member RAS oncogene family)
- Elovl2 (ELOVL fatty acid elongase 2)
- Slc22a8 (solute carrier family 22 member 8)
- Eri2 (ERI1 exoribonuclease family member 2)
- Irs3 (insulin receptor substrate 3)
- Aldh1a1 (aldehyde dehydrogenase 1 family, member A1)
- Asrgl1 (asparaginase and isoaspartyl peptidase 1)
- Cdkl4 (cyclin-dependent kinase-like 4)
- Dusp1 (dual specificity phosphatase 1)
- Slc16a6 (solute carrier family 16, member 6)
- Slc26a8 (solute carrier family 26 member 8)
- Mx2 (MX dynamin like GTPase 2)
- Pde4b (phosphodiesterase 4B)
- Ca3 (carbonic anhydrase 3)
- Clic2 (CLIC family member 2)
- Slco3a1 (solute carrier organic anion transporter family, member 3a1)
- St6galnac4 (ST6 N-acetylgalactosaminide alpha-2,6-sialyltransferase 4)
- Cldn10 (claudin 10)
- Pxmp4 (peroxisomal membrane protein 4)
- Fxyd1 (FXYD domain-containing ion transport regulator 1)
- Mpzl2 (myelin protein zero-like 2)
- Gstm2 (glutathione S-transferase mu 2)
- Lox (lysyl oxidase)
- Nr5a2 (nuclear receptor subfamily 5, group A, member 2)
- Nr1h4 (nuclear receptor subfamily 1, group H, member 4)
- Polg2 (DNA polymerase gamma 2, accessory subunit)
- Lgsn (lengsin, lens protein with glutamine synthetase domain)
- Obp3 (alpha-2u globulin PGCL4)
- Ephx1 (epoxide hydrolase 1)
- Ugt2b1 (UDP glucuronosyltransferase 2 family, polypeptide B1)
- Atg10 (autophagy related 10)
- Akr7a3 (aldo-keto reductase family 7 member A3)
- Sult2a6 (sulfotransferase family 2A, dehydroepiandrosterone (DHEA)-preferring, member 6)
- Prps2 (phosphoribosyl pyrophosphate synthetase 2)
- Cyp3a23-3a1 (cytochrome P450, family 3, subfamily a, polypeptide 23-polypeptide 1)
- Olr59 (olfactory receptor 59)
- Edem1 (ER degradation enhancing alpha-mannosidase like protein 1)
- Gsta3 (glutathione S-transferase alpha 3)
- Cxcl9 (C-X-C motif chemokine ligand 9)
- Ugt2b34l1 (UDP glucuronosyltransferase 2 family, polypeptide B34 like 1)
- Nox4 (NADPH oxidase 4)
- Cyp4v3 (cytochrome P450, family 4, subfamily v, polypeptide 3)
- Gadd45g (growth arrest and DNA-damage-inducible, gamma)
- Smpd3 (sphingomyelin phosphodiesterase 3)
- Zbtb20 (zinc finger and BTB domain containing 20)
- Crym (crystallin, mu)
- Acot2 (acyl-CoA thioesterase 2)
- Osbpl3 (oxysterol binding protein-like 3)
- Eif1a (eukaryotic translation initiation factor 1A)
- Pkib (cAMP-dependent protein kinase inhibitor beta)
- Abcg2 (ATP binding cassette subfamily G member 2)
- Tfrc (transferrin receptor)
- Mcm10 (minichromosome maintenance 10 replication initiation factor)
- Esrrg (estrogen-related receptor gamma)
